BRD-K38587340
Homo sapiens, Harmonizome dataset LINCS L1000 CMAP Chemical Perturbation Consensus Signatures

Set type: small molecule perturbation
Association: gene-small molecule associations by differential expression of gene following small molecule perturbation
Measurement: gene expression by L1000 assay

Increased expression (14):
- TGFBR2 (transforming growth factor beta receptor 2)
- NPDC1 (neural proliferation, differentiation and control 1)
- NCR3 (natural cytotoxicity triggering receptor 3)
- NALF2 (NALCN channel auxiliary factor 2)
- SUV39H1 (SUV39H1 histone lysine methyltransferase)
- ADAM10 (ADAM metallopeptidase domain 10)
- ATP12A (ATPase H+/K+ transporting non-gastric alpha2 subunit)
- THBS4 (thrombospondin 4)
- TRAPPC9 (trafficking protein particle complex subunit 9)
- SECTM1 (secreted and transmembrane 1)
- CAPN2 (calpain 2)
- RNF167 (ring finger protein 167)
- PLPP1 (phospholipid phosphatase 1)
- ELOVL5 (ELOVL fatty acid elongase 5)

Decreased expression (10):
USP7, SRC, METTL18, FAM114A2, DCLRE1C, ICAM4, KIN, XRCC4, INTS12, CHD1
